Organism: Homo sapiens
Source: Harmonizome dataset NIBR DRUG-seq U2OS MoA Box Gene Expression Profiles
Set type: drug perturbation
Association: gene-drug perturbation associations by differential expression of gene following drug perturbation
Measurement: gene expression by RNA-seq

Increased expression (2):
CSF3, RHOG

Decreased expression (3):
- TRMU (tRNA mitochondrial 2-thiouridylase)
- HEBP2 (heme binding protein 2)
- NUMA1 (nuclear mitotic apparatus protein 1)

Gene set: AA-83-YJ04_0.01uM
Dose=0.01uM (Novartis)
